Gene list: morbid obesity DOID-11981 human GSE48964 sample 583
Species: Homo sapiens
Database: Enrichr library Disease Perturbations from GEO
Study: GSE48964
Set type: genes differentially expressed in disease samples or models against controls
Resource: http://www.ncbi.nlm.nih.gov/geo/

Up-regulated or higher (294):
CLDN1 GALNT3 FGD4 HDAC9 PLK2 EPHA2 FZD7 ZFY ST8SIA4 HBEGF PTGS2 RNF150 DBNDD2 NFKBIA CCNL1 IL6 SLC4A4 ELOVL2 AHR NR4A1 ALDH1B1 PER1 PKD1L1-AS1 CDK15 ERG
NCKAP5 ERRFI1 OPCML MEST OXTR SGK1 MECOM RNU5D-1 PCDH10 MAP3K8 PPP1R15B NCR3LG1 EIF1AY MMP1 NCAM2 ARHGDIB RNF144B LRRC17 CXCL1 NFKBIZ SOD2 IGF2BP1 KLF2 EVI5 CALB2
JUNB TLL1 SPHK1 C11orf96 TRHDE CDH13 MIR27A MGARP GSTT2B SCN9A KLF4 THUMPD3-AS1 TNFSF4 LGALSL SLC6A6 ANKRD30B RGS4 CNTNAP3 ATF3 HAPLN1 SUGCT SHTN1 FGD6 MYCT1 HES1
CD9 MAP3K7CL HEPH UTY NCAM1 KRT7 ARNT2 HSD17B14 NR4A2 CCL20 CMAHP NTN4 DEPTOR EGR2 NUAK1 HTR1F PDE11A DUSP1 DOCK11 ID1 TCN2 ST6GALNAC5 HAS1 ITGA8 ZNF804A
EDIL3 MIR24-2 TM4SF1 ZMAT4 RHOJ NPR3 TNFRSF9 SPECC1 GULP1 SCIN RELN HOXB9 ZMAT1 CCN2 LCP1 FGF1 OSBPL10 NALCN MGP PCSK6 SORT1 ANKRD1 ACTG2 ACTA2 MAFIP
LRIG1 DNER CSRNP1 FRY BCKDHA TRPC4 TXLNGY IER2 RGS2 SLC14A1 LIF ICAM1 GPRC5A ENTPD1 GPRC5B TPD52L1 CCDC85A GBP4 CCL2 SLC39A8 STX11 UGCG QPCT RERG SNORD25
KRT18 STXBP6 CFHR1 SIK1 CLCN4 NLGN4Y TNFRSF11B SNAI1 FLG CHMP1B RBM3 RAPH1 RGS7BP DDX3Y GALNT6 TUBB2A FOS CXCL2 IL1A GCH1 MID1 BDNF ABCA9 GSTM1 RNU11
PMAIP1 ENC1 INHBA FAR2 NPY4R COL14A1 EMB EDN1 MMP16 PRSS12 AMIGO2 EZR PTPRB TIPARP SEPTIN6 USP9Y GMPR GADD45B ANXA10 CEMIP PAX8-AS1 DUSP2 UCHL1 CXCL8 NOX4
SNORD3D MIR622 IL7R ANXA3 BAMBI RPS4Y1 CHI3L1 GATA6 SNORA69 VAT1L KDM5D BTG2 CD4 C3 EGR1 RARRES1 HSPA2 CFB NRXN3 SAT1 FABP3 ACTC1 CMKLR1 TSC22D1 H4C5
SNORD14E GDF6 SEMA5A MIR320A C1orf198 TCF21 SERPINB2 GRIK2 DPT LOXL4 NRP2 TFAP2A DENND3 TNFAIP3 MYEF2 CPA4 DRAM1 JUN CCN4 B3GALT2 KIT SERPINB1 FOSB LTBP1 CDH6
DUSP5 MSC LRRN3 H2BC21 HSD17B6 LYN GADD45A FLJ45248 TEK SYT15 RGCC MB21D2 PDE5A NR4A3 KCNE4 KCNQ5 CKB PRKY SLC12A8 TGFB2 CDC42EP3 DCLK2 IER3 EGR3 MYOCD
MIR147B ZC3H12A NOCT TSPAN18 TINAGL1 KBTBD8 NEDD9 TRIB1 H2AC8 CDKN2B SYNPO2 CPXM2 IL1B DMD EOGT SLC7A7 F2RL2 ITGBL1 ZFP36

Down-regulated or lower (305):
FAIM2 SNORD114-3 MIR30E SEMA3A NOVA1 SNORD103B CLIC2 SNORD116-24 PLAT PDE1A METTL21EP ENPP5 FMO1 THRB SNORD116-25 CD40 SNORD44 EBF2 INHBE DNAH11 MIR10A ZBED8 SUSD2 BRINP1 KRT222
SNORD116-26 DAPK1 PTGFR ZNF300P1 IFNE MTRES1 CDKN3 HTATSF1P2 ATP6V1G2 H19 ZSCAN26 G2E3 PCDHB8 ZNF404 RXFP1 SNORD64 SEZ6L2 KRT34 LOC100128816 AADAT SNHG1 SLC40A1 SCARNA17 SFRP1 SMC4
ALPL NEFM RSPO3 CLEC2B SNORD29 H2BC14 GABRE MIR31HG LUC7L3 ZNF767P GALNT15 SNORA73A CXCL12 RASD2 AMPH THNSL1 PALM MKNK2 MIR15B SNORD42A SNORD79 STRBP KIF15 AOX1 DLEU2L
MSH4 CD36 SNORD36B CA9 PLA2G2A ROR2 CRLF1 AS3MT RNF144A CLK4 PLK4 RUMY4 ZNF596 GREM2 SNORD4B F10 PCDHB2 TPTE2P6 SEMA3D MIR199B SLC10A5 MICA SNORA23 CDON SLC44A3
SOCS2 WASH5P SNORD82 EVI2A PCSK1 LMO3 SLC1A3 MIR186 HMOX1 BTN3A2 WNK4 OMA1 HOXC10 SGO1 ENPP2 ANKRD28 MIR485 SPON1 CETN3 SLC7A8 ABCC3 NFASC RFX8 VTRNA1-3 NMI
MASP1 TAS2R4 MIR29A H3C10 RAB27B EMILIN2 LCE2A ADAMTS5 GAGE2E MIR181B1 NAIP DLEU2 RIPOR2 SNORD36A IFITM1 PCDHB5 SCARNA10 UQCRB MIRLET7C SELENOP SNORA68 CYP19A1 SCARNA1 CDCP1 OR1J4
CXCL14 APOBEC3B CLYBL MIR222 SNORA71A SNORD4A BTN3A1 SFRP2 PEG10 CCR1 SNORD49A TLR3 NUSAP1 PCDHB15 ACKR3 ZNF610 MIR224 CENPE PCDHB4 MIR100 VWA5A CYGB IL13RA2 SCUBE3 NUF2
PDGFD COL10A1 ABCA8 MIRLET7A2 NDC80 MAB21L1 VIT PP12719 SNORD117 NFIB AGT NNAT MCOLN3 SBSN SNORD5 CPXM1 SNORD116-23 TAF1A LINC00665 MT1A GAS5 PCOLCE2 CACHD1 RNF125 RBP4
MMD CAMK1D MBOAT1 KCNK1 VN1R1 A2M WDR17 INS-IGF2 SNORD116-21 H4C13 SMOC2 APOBEC3F MIR503HG SNORD28 AP1G2 XRCC2 SNORD38B TRMT13 MX2 SNORA5A TMTC1 EFCAB13 SNORA37 OSR2 SNORA71C
CH25H PRG4 PCDHB16 TMEM255B ARF2P APOBEC3G GPAM ABCC9 SNORA62 SNORA40 PCID2 GPC3 PGM5 SNORD116-13 MIR382 MIR21 COMP ZDHHC15 CAMK2N1 MAF NEMP1 CFD MIR503 OLFML1 STEAP4
ZNF189 ANKRD29 ANO4 PTGS1 XPNPEP2 AHSA2P SNORD109A ZNF137P DLGAP5 CA5BP1 CORO2B MCTP2 ALDH2 ADAMTS15 WNT11 PRDM1 SLC25A27 OR1J2 PTPRN SNORD113-3 SOBP GSTT1 PLXNC1 ENPP1 ESCO2
JPX BTBD8 ADRA2A SNORD13P1 CCND2 AOPEP SCARNA9 SNORD59A SNORD59B FBN2 DDX60L ERO1B C8orf44 POLR1HASP SNORD42B SLC2A5 MIR15A APOL4 SNORD45B TRGV7 LOC100131860 TTK HERC6 MCMDC2 MIR487A
ZNF676 DEPDC1 EPB41L4A MIR221 EPHX1
